Set: Mouse Microglial Cell Markers PMID30811995
Species: Mus musculus
Database: Enrichr library HDSigDB Mouse 2021
Study: PMID:30811995
Set type: gene signatures collected for Huntington's disease research
Resource: https://www.hdinhd.org/

Genes (627):
Aatk, Abca7, Abca9, Abcc3, Abi3, Acox3, Acss2, Adam15, Adam33, Adamts10, Adamts4, Adap1, Adap2, Adcy1, Adcy6, Adcy7, Adgrb1, Adgre1, Adnp, Agbl4, Aifm3, Akna, Akt1, Alox12b, Alox5,
Alox5ap, Amz1, Ang6, Angptl1, Ank1, Ankrd16, Anln, Ano4, Anxa3, Apbb1ip, Arhgap22, Arhgap25, Arhgap30, Arhgap45, Arhgef1, Arhgef10, Arhgef10l, Arhgef11, Arhgef25, Arhgef26, Arhgef6, Arrb2, Astn2, Atp8b1, Avpr1a,
AW551984, B2m, B4galt1, Bcas1, Bche, Bend6, Bhlhe22, Bid, Bin1, Bin2, Bin3, Blnk, Bmf, Bmp1, Bmp2k, Boc, C1qa, C1qb, C1qc, C3ar1, C5ar1, C5ar2, Cabp1, Calhm2, Camk1,
Camk2n2, Camkk1, Capn3, Casp8, Catsperz, Ccdc127, Ccdc136, Ccnd1, Cd180, Cd274, Cd33, Cd34, Cd37, Cd53, Cd68, Cd84, Cd86, Cdh20, Cdh24, Cdk14, Cdk16, Cdk18, Cep170b, Cep97, Cercam,
Cers2, Cfhr4, Chd5, Chdh, Chrna4, Clic1, Clic4, Cmklr1, Cnp, Cntn2, Cntrl, Cobll1, Col24a1, Col27a1, Col6a3, Coro6, Cpne9, Cpox, Csf1r, Csf3r, Csmd2, Ctbp2, Cthrc1, Ctsc, Ctsd,
Ctsf, Ctsh, Ctss, Cttnbp2nl, Cxxc5, Cyba, Cyfip1, Cyp27a1, Cysltr1, Cyth4, Dact3, Daglb, Dclre1c, Dennd1c, Dgkz, Dip2a, Disp3, Dlgap1, Dnajb2, Dnm2, Dock2, Dock5, Dock8, Drc5, Dscaml1,
Dtx4, Dusp15, Ebf3, Edem1, Edil3, Efhd2, Eif4g3, Elavl4, Elf4, Elfn1, Elovl7, Emx1, Enpp2, Entpd1, Epb41l2, Epop, Epsti1, Erbb3, Ermn, Etv6, Evi2a, F11r, F2rl2, Faah, Fam114a1,
Fam53b, Fam81a, Fancc, Fermt3, Fes, Fez2, Fgd2, Fgf5, Fhod3, Fli1, Flvcr1, Frmd4a, Frmd4b, Frrs1, Fxyd7, Galk1, Ganc, Garnl3, Gbgt1, Gca, Gcnt1, Gfap, Gfm2, Ggt7, Gna12,
Gna15, Gnas, Gnb1, Gngt2, Gns, Golga7b, Golm1, Gpld1, Gpn2, Gpr183, Gpr26, Gpr34, Gpr84, Grik4, Grin2d, Grk2, Grm2, Grm8, Grn, Gsdmd, Hadh, Havcr2, Hck, Hcls1, Heatr5a,
Herc6, Hexb, Hfe, Hipk2, Hk2, Hmbox1, Hpgd, Hpgds, Hps3, Hs3st4, Htr1a, Icam1, Ifngr1, Igf2bp2, Igfn1, Ighm, Igsf1, Ikzf1, Il10ra, Il16, Il17ra, Il17rb, Il21r, Il6st, Il7r,
Impg2, Inpp5d, Insc, Ipcef1, Iqch, Irf8, Itga10, Itga6, Itgam, Itgb2l, Itgb4, Itgb5, Itpkb, Itpripl1, Jpx, Kank3, Kcnab3, Kcng4, Kcnh7, Kcnj9, Kcnk3, Kcnmb4, Kcnq4, Kdm4d, Kif13b,
Kif1c, Kif21b, Kif5a, Klk6, Kndc1, L3mbtl1, Lag3, Lair1, Laptm5, Lat2, Lcp1, Lcp2, Ldlrad4, Lgals3bp, Lgals9, Lgmn, Lhfpl2, Lingo1, Litaf, Lpar1, Lpcat2, Lpcat3, Lrch1, Lrfn1, Lrrfip1,
Lsm11, Lsp1, Ltc4s, Ly6e, Ly86, Lyn, Lypd6b, Maf, Mafb, Mag, Mal, Man2b2, Map3k21, Map3k9, Map4k2, Map4k4, Mau2, Mfn1, Micall1, Miga2, Mir186, Mlph, Mlxipl, Mob3a, Mog,
Mroh1, Msn, Mta3, Mtcl2, Mthfd2l, Muc3a, Myh3, Myl4, Mylip, Myo1f, Myo5c, Myo6, Myo9b, Nab1, Nat8f6, Nat8l, Nav2, Nav3, Nbas, Ncf1, Ncf2, Nckap1l, Nde1, Ndrg2, Necap2,
Nefm, Nelfb, Nfatc1, Nfatc2, Nfe2l3, Nfia, Nfkbie, Npl, Nr2f1, Nr2f2, Nrip3, Nrros, Nsmf, Ntn5, Obsl1, Olfm1, Olfml2b, Olfml3, Opalin, Optn, Osbpl7, Otud7a, P2rx4, P2ry12, P2ry13,
P2ry6, Pacs2, Pald1, Paqr8, Parp14, Parvg, Pcbp4, Pcdh9, Pcnt, Pde3b, Pdlim1, Pex5l, Pfpl, Phka2, Phldb1, Pidd1, Pigz, Pik3ap1, Pik3cd, Pik3cg, Pip5k1c, Plau, Plcb4, Plcg2, Plcl1,
Pld1, Pld4, Plekhg3, Plekhm2, Plekho1, Plekho2, Plp1, Plxdc2, Plxnb2, Plxnb3, Pmp22, Pnkp, Pon2, Ppfibp2, Ppp1r12b, Ppp1r18, Prickle3, Prkcd, Pros1, Prox1, Prox2, Prr5l, Psmb10, Ptafr, Ptgds,
Ptgis, Ptgs1, Ptpn21, Ptpn3, Ptpn6, Ptprc, Pvt1, Pxn, Pycard, Qdpr, Qtman, R3hdm4, Rab3il1, Rai14, Ralb, Rasa4, Rasal3, Rasgrp3, Rassf2, Rassf4, Rbm47, Recql5, Rell1, Renbp, Rhobtb1,
Rhog, Rhoh, Rimbp3, Rims1, Rims3, Rinl, Rnase4, Rnf122, Rnf13, Rnf152, Rnf157, Robo3, Rplp1rt, Rpph1, Rprm, Rps2, Rps6ka1, Rrbp1, Rrp36, Rtkn2, Runx1, Ryr2, S100a10, S1pr5, Sall1,
Samsn1, Sash3, Sass6, Satb1, Sbf1, Scrt1, Scube1, Sdk1, Sdk2, Sel1l3, Selplg, Serinc3, Serpinf1, Sertm1, Sft2d1, Sh2b2, Sh3d19, Shisa4, Shisal1, Sipa1, Sla, Slc11a1, Slc16a10, Slc16a6, Slc25a19,
Slc29a3, Slc35e3, Slc36a1, Slc37a2, Slc38a6, Slc4a2, Slc4a8, Slc60a1, Slc9a8, Slco2b1, Smoc2, Smyd1, Snhg11, Snorc, Sp110, Sparc, Specc1, Spi1, Spidr, Spns2, Sptbn2, Srcin1, Srgap2, Srrm4, Ssh2,
Sspn, St18, St3gal6, Stab1, Stac2, Stard13, Stard8, Stard9, Sting1, Stk11ip, Stox1, Stx17, Stx1a, Stx2, Sulf2, Susd3, Swap70, Synj2, Synm, Sytl2, Tatdn3, Tbc1d22a, Tbcd, Tbxas1, Tcirg1,
Tent5c, Terb1, Tgfbr1, Tgfbr2, Ticam2, Tifab, Tle3, Tln1, Tlr7, Tlr9, Tmbim1, Tmem106a, Tmem108, Tmem119, Tmem125, Tmem141, Tmem144, Tmem151a, Tmem151b, Tmem163, Tmem196, Tmem229a, Tmem278, Tmem63a, Tnfaip6,
Tnfaip8l2, Tnfrsf1a, Tnfrsf1b, Tns3, Tom1l2, Trabd2b, Traf3, Trem2, Trib1, Trim21, Trim36, Trpm2, Trpv2, Trpv3, Tshz3, Tspan2, Tspan5, Ttbk2, Ttc9b, Ttll5, Tubb4a, Tyrobp, Uba7, Ucp2, Unc13b,
Unc93b1, Vamp1, Vangl2, Vash2, Vav1, Vav2, Vill, Vps52, Vsig10l, Vsig2, Vsir, Wasf2, Wdfy2, Wdfy4, Wipf1, Wnt2b, Wnt9a, Wwox, Xaf1, Xirp2, Xylt1, Yap1, Zbtb16, Zbtb7b, Zcwpw2,
Zdhhc8, Zyx
